# CPC006 SKMEL28 6H-fluspirilen-4.21

Organism: Homo sapiens
Source: Enrichr library LINCS L1000 Chem Pert
Set type: genes differentially expressed after treatment with a drug or compound
Resource: https://clue.io/

Up-regulated or higher (90):
- AAGAB (alpha and gamma adaptin binding protein)
- ABCE1 (ATP binding cassette subfamily E member 1)
- ADGRE5 (adhesion G protein-coupled receptor E5)
- AKAP13 (A-kinase anchoring protein 13)
- ALG12 (ALG12 alpha-1,6-mannosyltransferase)
- AQP1 (aquaporin 1 (Colton blood group))
- ARID4B (AT-rich interaction domain 4B)
- ASPN (asporin)
- ATP2A3 (ATPase sarcoplasmic/endoplasmic reticulum Ca2+ transporting 3)
- ATP6V0E1 (ATPase H+ transporting V0 subunit e1)
- BATF (basic leucine zipper ATF-like transcription factor)
- CALY (calcyon neuron specific vesicular protein)
- CAPG (capping actin protein, gelsolin like)
- CBFA2T2 (CBFA2/RUNX1 partner transcriptional co-repressor 2)
- CLPX (caseinolytic mitochondrial matrix peptidase chaperone subunit X)
- CNOT3 (CCR4-NOT transcription complex subunit 3)
- CNOT6 (CCR4-NOT transcription complex subunit 6)
- CNOT8 (CCR4-NOT transcription complex subunit 8)
- COPS7B (COP9 signalosome subunit 7B)
- COPS8 (COP9 signalosome subunit 8)
- CTSZ (cathepsin Z)
- DDX19A (DEAD-box helicase 19A)
- DIMT1 (DIM1 rRNA methyltransferase and ribosome maturation factor)
- DLGAP4 (DLG associated protein 4)
- DNAH9 (dynein axonemal heavy chain 9)
- DNMT1 (DNA methyltransferase 1)
- DSG2 (desmoglein 2)
- DTX2 (deltex E3 ubiquitin ligase 2)
- DUSP11 (dual specificity phosphatase 11)
- EAF2 (ELL associated factor 2)
- ENDOU (endonuclease, poly(U) specific)
- ENTREP3 (endosomal transmembrane epsin interactor 3)
- ERBB3 (erb-b2 receptor tyrosine kinase 3)
- ETF1 (eukaryotic translation termination factor 1)
- FAM234B (family with sequence similarity 234 member B)
- GABBR2 (gamma-aminobutyric acid type B receptor subunit 2)
- GABPB1 (GA binding protein transcription factor subunit beta 1)
- GCLC (glutamate-cysteine ligase catalytic subunit)
- GRIK1 (glutamate ionotropic receptor kainate type subunit 1)
- H2BC8 (H2B clustered histone 8)
- HTR3A (5-hydroxytryptamine receptor 3A)
- HUNK (hormonally up-regulated Neu-associated kinase)
- IDH2 (isocitrate dehydrogenase (NADP(+)) 2)
- IFI44L (interferon induced protein 44 like)
- IFNA14 (interferon alpha 14)
- IGHM (immunoglobulin heavy constant mu)
- IL13RA1 (interleukin 13 receptor subunit alpha 1)
- IL27RA (interleukin 27 receptor subunit alpha)
- IMPG1 (interphotoreceptor matrix proteoglycan 1)
- INO80B (INO80 complex subunit B)
- INTS9 (integrator complex subunit 9)
- IPO7 (importin 7)
- ITPR1 (inositol 1,4,5-trisphosphate receptor type 1)
- JMJD7 (jumonji domain containing 7)
- KIAA0509
- KLF9 (KLF transcription factor 9)
- MEAK7 (MTOR associated protein MEAK7)
- MOG (myelin oligodendrocyte glycoprotein)
- MPP3 (MAGUK p55 scaffold protein 3)
- MTCL1 (microtubule crosslinking factor 1)
- MVB12B (multivesicular body subunit 12B)
- NOVA2 (NOVA alternative splicing regulator 2)
- NQO2 (N-ribosyldihydronicotinamide:quinone dehydrogenase 2)
- NR4A2 (nuclear receptor subfamily 4 group A member 2)
- NRSN2 (neurensin 2)
- NRTN (neurturin)
- OGFRL1 (opioid growth factor receptor like 1)
- OSM (oncostatin M)
- P2RY13 (purinergic receptor P2Y13)
- P2RY2 (purinergic receptor P2Y2)
- PLXNB2 (plexin B2)
- PPP1CA (protein phosphatase 1 catalytic subunit alpha)
- PPP1R14B (protein phosphatase 1 regulatory inhibitor subunit 14B)
- PPP2R5D (protein phosphatase 2 regulatory subunit B'delta)
- PRPF18 (pre-mRNA processing factor 18)
- PTMA (prothymosin alpha)
- PYGL (glycogen phosphorylase L)
- RACGAP1 (Rac GTPase activating protein 1)
- SFRP1 (secreted frizzled related protein 1)
- SYNRG (synergin gamma)
- TAPBPL (TAP binding protein like)
- TBC1D1 (TBC1 domain family member 1)
- TM4SF1 (transmembrane 4 L six family member 1)
- UBR7 (ubiquitin protein ligase E3 component n-recognin 7)
- ULK2 (unc-51 like autophagy activating kinase 2)
- XBP1 (X-box binding protein 1)
- XK (X-linked Kx blood group antigen, Kell and VPS13A binding protein)
- ZNF821 (zinc finger protein 821)
- ZXDB (zinc finger X-linked duplicated B)
- ZXDC (ZXD family zinc finger C)

Down-regulated or lower (56):
AAK1 ACRV1 AP1M2 ARG2 ATP9B ATRX BBX BRD7 CCDC92 CD33 CD69 CEACAM5 CIB2 DHRS12 DHRS2 DNTTIP2 DPM2 DPYD DSCR4 EIF4A1 EIF4B ETV6 EVA1B FDPS FXR1
GPATCH8 GRK3 HHEX IDE ILK KDSR LINC00472 MTERF3 NEU2 NIBAN1 NTRK2 POLR1HASP PTGS1 PTPN6 PYCR1 RALGDS STX1A WDR26 ZNF79 ZNF839 ZNF84 ZNHIT1 ZNHIT2 ZNHIT6 ZP2
ZPBP ZRSR2 ZSCAN12 ZSCAN16 ZYX ZZEF1
